# GSE155800 1 V 0 IMATINIB HUMAN

Organism: Homo sapiens
Source: Enrichr library RummaGEO DrugPerturbations 2025
Set type: genes differentially expressed after treatment with a drug or compound
Resource: https://rummageo.com/

Up-regulated or higher (682):
ZBBX, RANBP9, PPP1R9A, FICD, OPRD1, LARS1, SLC25A14, RNF38, EDA2R, MED7, DTWD2, ALG2, ANKIB1, RPAP3, ZNF280B, NAXD, STT3A, TMEM45A, ZNF441, ZNF44, PCM1, CCDC34, UNC119B, LIN9, NADK2,
MATR3, INTS4, ATRX, IARS1, TRMT1L, ZNF793, VPS33A, POLR2M, DNAJC7, MGA, MTHFD1L, CEP15, DCK, KCTD12, ATP7A, MORN4, ZC3H13, LRRC3B, LEPROTL1, SCAMP1, HSPA8, ZNF484, SAMTOR, METTL16, ZFP90,
AP3M2, MRPL57, AASDH, XRCC5, CNNM1, HIBCH, CETN2, RO60, ZC2HC1A, GNB4, SLC71A2, HMGCS1, CCDC191, ACSL3, COPS8, RABIF, YIPF5, WASHC3, CLTC, MSI2, HERC5, MBTPS2, WDR82, CREBRF, CA2,
PHF3, DIABLO, ZNF569, PSMA2, RSBN1L, TUSC3, TTI2, POLR2C, TEX2, PRTG, ZNF214, CYP39A1, FAM8A1, MLH1, PEX12, KLHL11, CCDC89, C17orf75, DNAH7, RHBDD1, WASL, KCNT2, METTL14, AGGF1, PABPC4L,
RBM43, RPA3, DCTN4, ENO2, PEDS1, DNAJC13, NOL11, ZFR, RPN1, NIM1K, SRSF1, OXCT1, EFR3B, PPIL1, ANAPC13, KAT7, ZC3H11A, LEFTY2, UBA3, WNK3, MINDY3, DBR1, CHD9, SPNS1, NOL7,
RANBP6, PABIR1, CREBZF, WASHC5, CCDC90B, TCTN3, FBXO3, TRUB1, SPCS1, TERF1, NUP88, CD47, TASOR, LRCH2, MON2, ZNF627, ECHDC1, CLOCK, RBP1, ZNF283, RBM4B, TBCK, USO1, CYSLTR1, PCDHAC1,
MSANTD4, ZFP30, CSNK1A1, UBQLN2, ZNF148, ARL6, SNAPC3, MFF, FOXP1, ECD, LIPT1, GGPS1, IQCB1, MTREX, NUDT4B, HAND2, UBFD1, HOXA4, ZNF433, EIF4E, RNASEL, TMEM167A, ROGDI, GLO1, ZCCHC3,
PALS2, CSRNP3, TNKS, NIPSNAP3A, ARMCX2, CUL5, CLDN12, CSTF2T, RAD17, BBS12, NES, GRB2, ARTN, BCHE, PUS3, ERLIN2, CTSL, ZNF154, MSH6, CEP97, COPA, HEATR6, RHEB, GPRASP2, LRRC58,
POLR2D, KCNJ2, CAPRIN1, COPB2, ZBED5, ARFIP1, DHX29, TMEM216, ANAPC10, DYRK3, ZNF432, AFAP1L2, ABI2, DNAJC24, TTC33, EPM2AIP1, USP51, TRIM37, ZNF248, FBXL2, MOCS2, URI1, HDX, SCOC, SETX,
FAM171B, CYP4V2, CDC27, CHIC1, ITGA4, CDKN2A, ZKSCAN8, EIF5A2, DNAH5, GIN1, RGS4, LRRC34, EIF4G2, SMARCA1, ZNF12, ZRANB2, CTDSPL, LTV1, ANO1, GPR22, KPNB1, SPRY2, PCDHAC2, KLHL9, ADNP2,
GFM1, ABHD10, ATP1B1, ZNF43, CSRNP2, ARRDC3, KIF3A, NCKAP1, IFT38, VPS45, VDAC3, MAP9, LIG4, DCTN6, MAT2B, SV2A, PSPC1, TRIM6-TRIM34, MAGT1, SLC25A38, ZNF260, RAB5B, ETV5, GAPVD1, KDELR2,
DCTN5, CLNS1A, THYN1, CEP290, SEPTIN2, EXOC4, ACAP2, ZFP37, KCTD7, DLG1, TRPS1, COMMD3, VCAM1, TMEM209, VPS50, SPAG16, SRP9, EPRS1, DPY19L2, BBS7, PAIP1, CCDC148, DPY19L4, CBX5, CDH11,
WDR35, CIBAR1, PWWP2A, UTP3, GUCY1B1, CFAP418, SENP7, DNAJC3, POLR2B, LSAMP, ZNF45, GDAP1, CCNQ, SELENOT, PGAM4, ZCCHC9, ZNF180, PPME1, ATMIN, TANC2, SNX5, DUS4L-BCAP29, TP53RK, PBX1, AKR1B10,
GFM2, ARGLU1, GSTO1, GMPS, TEX50, ZNF660, PLAT, SPRYD7, AGBL3, SARNP, THAP2, CCT6A, ZNF268, CFAP68, BTBD3, DRC11, RAB12, TRAPPC4, ZYG11B, ASB8, BCCIP, STAM2, RASSF3, PEX3, NUP42,
SMARCA5, RIOK2, CEP76, NME7, FBXW11, OR2B8, PHF19, KRR1, SERPINA2, ARPC2, PIK3CG, IFT81, COMMD10, ZNF146, TBC1D5, BBX, CPXCR1, BTRC, SMIM29, SLC35A5, ATP6AP2, TOP2B, GUCY1A1, AFG2A, BCAP29,
GOLPH3L, C1GALT1C1, FAM217B, UEVLD, YTHDC2, RABEP1, TM2D2, METTL18, TRPC5OS, KIT, LURAP1L, ANKRD10, EFR3A, COA5, SAMD5, SLC9A7, THAP1, CETN3, FIP1L1, ZFP82, MRPS9, ATP6V1H, TMEM126B, FUNDC1, GRSF1,
NAPG, SPTLC1, DCLRE1A, FGF19, ABCC4, XPR1, ZNF639, UFSP2, SPRY4, CHMP5, PIGX, ZNF322, FASTKD2, TSPAN31, CTAGE1, SLC25A36, MDH1B, DZIP3, PSIP1, NAE1, INIP, SOAT1, ANXA3, STARD3NL, EXOC2,
MMP1, EPCIP, ZNF112, ANKMY2, SOAT2, LRP1B, USP30, SPEF2, CENPC, CNOT10, POLR1A, HSPA4L, POLA1, SMARCAD1, CSNK2A2, CLN5, TYW1, BTBD10, TSC22D1, RFT1, RBBP7, MFN1, G3BP2, SERTAD4, SLF1,
ZSCAN26, FYTTD1, ZCRB1, KLHL7, STAU1, TAFA1, TIGD4, ARL14EP, FBXO33, C3orf38, ITM2C, PLCB1, OXR1, TVP23C-CDRT4, MRPL50, TRIP12, NUP43, CFAP97, BMS1, RNF14, C6orf89, NAP1L2, RLIM, MEF2A, TRIAP1,
FRAS1, MRS2, CHN1, ZBTB6, BRD8, MANBA, ETV1, SCRN3, PNKD, ADIPOR1, TMED7, VPS25, L3MBTL4, LIN7C, PPWD1, STXBP4, MTNAP1, UFC1, POLR3F, RNMT, ARMC9, PJA2, MANF, ZFP14, DYNC1I2,
ASDURF, ZNF302, TXNDC9, RFX5, ZNF415, TRAPPC13, SUMO2, GNAQ, WDR75, EID3, LRRIQ1, ZNF197, KYAT3, NDUFS1, CHCHD1, PDHB, CABCOCO1, KIAA0825, ZNF239, LYRM2, AKIP1, SFT2D2, LANCL1, SENP5, TMEM67,
RAB38, KCNMB3, PIK3R4, GLP2R, HSPA4, BCAN, ZFP1, ACSL4, ZNF83, HACD3, ANO5, LARP7, PIP4K2C, TOMM34, CYLD, IPO9, FKTN, AGFG2, STK17A, ZNF570, ZNF439, TTC12, CACYBP, MEIS2, NDUFAF4,
PLAA, OGFOD1, MTX2, PRKCQ, GDF11, TMEM26, TRAPPC11, PTAR1, SPATA18, WDR48, FER1L5, TRIM23, SEC24C, HCFC2, CDC123, PEX2, AASDHPPT, PDE1A, PHF23, AGPAT4, TMED7-TICAM2, GNPAT, PSMA1, PRR16, DNAJC19,
ZCCHC7, TMEM116, FAM151B, CCDC174, B3GALNT1, PANX1, ASF1A, ZNF625, HPS3, DHX9, SNX27, ZSCAN12, COPB1, PNMA8A, TMEM231, MCF2, CUL1, COIL, GRAMD2B, HNRNPH2, CGGBP1, SMG8, TOR4A, ZNF225, DEFB124,
ZNF443, KBTBD7, TRAM1L1, ANKRD45, ISY1-RAB43, PHACTR2, FBXO21, PIAS3, RPRD2, CTR9, PAIP2, GLE1, ATP6V1G1, AP3M1, DERL2, MLLT11, IDS, NDUFAB1, ANKS1A, KIFAP3, TPR, MTMR4, SMARCE1, ARL8B, YIPF6,
COG5, CCN6, BLZF1, STIM2, ZNF510, ATAD1, DISP1, FNDC3A, BFSP1, SMIM15, RB1, FBXO8, IFT74, GPR20, IQUB, SCARB2, PTCD3, SOWAHC, NEK6, XPO4, SARAF, NDUFA5, MRPL42, IFT88, INTS8,
THAP5, DOK6, PALD1, DMAC1, COMMD8, MTPN, TRIM13, WDR11, MTMR2, B3GNT9, SEC23B, ALKBH8, PEX11B, PSMC2, FAM162A, TP53BP2, SPATA24, HOXB2, COPS4, HHAT, AMPD3, ZNF605, ZNF540, DNAH14, ZNF226,
PNMA8C, ARHGAP19, PACRG, CFAP91, TNFRSF19, RHOT1, DYNC1I1

Down-regulated or lower (188):
GNAL, S100A10, SORBS1, XYLT1, FUOM, PRRT1B, BRD4, TMEM74B, EFNA1, CFLAR, ARHGEF10L, ENPP1, MYO10, TSPAN7, MYH14, PLEKHA7, SLC45A3, CDYL2, INSR, TMEM37, COL4A2, PGAP1, MYCT1, COL12A1, VGLL3,
LMX1A, MYOM1, KAZN, DLST, ARHGAP17, PGGHG, GRAMD4, EPHA2, SYN2, ESR2, ACR, PLEKHG6, ACADS, ACAA2, PPP1R13L, RIPK3, EXOC1L, CEACAM21, ZNRF1, ANKH, PRKCD, DYSF, EPB41L4B, ADD2, ZEB2,
ADGRG1, ASPA, TEAD4, SEMA3C, TSTD1, GSTZ1, PPP1R36, PCARE, MPP3, PLXNB1, DOCK11, TSPEAR, PDE11A, KLF6, C14orf132, CLDN24, SV2B, JCAD, ABTB3, RBM20, SYBU, SEMA3B, STOX2, SCGB3A1, ARHGEF28,
CBLN3, VIPR1, PPP1R1B, MMP15, PPP1R16B, ENTREP1, RAD51AP2, SEMA5A, PECR, WSCD1, SEMA6A, AQP8, VAX2, TTC7A, IL6R, TENM3, BMPER, IGF1R, IL4R, AKAP12, VEGFC, SVEP1, NPIPB3, SH3BP4, BMP6,
OTUB2, PCDHA4, MICAL3, PGAP4, CPT1B, CNNM3, KCTD15, MTUS1, SIDT2, CMTM5, PTPRB, SLC43A2, ABCC1, CSF2RB, CNTNAP3B, POMC, GABRG1, ITGB4, COL4A1, SYNE2, ZFP36L2, DOT1L, MYO15B, CABP4, MPST,
CCRL2, PDE7B, SLC22A23, HRNR, VSTM5, SGK3, TCF7L2, NID1, GABRE, FOXN3, SCN11A, MPP4, IL33, ITPR3, KLK4, LRRC8C, RXRG, ELMO1, MOGAT3, MARCKSL1, PTPRF, BDKRB1, KHNYN, MYO1B, NTM,
RASSF10, CYB5A, SYNPO, PHYKPL, CLMN, ALDH3B1, INKA2, F11R, CMTM8, SLTM, ELANE, C1orf115, GPR142, HIP1R, TBX1, MLPH, PAPLN, PHOSPHO1, ALDH3A1, TECTB, KRT25, RALGAPA2, MUC12, CATSPERQ, BDKRB2,
ARHGAP27, MAOB, LAMA4, PTPN3, SLC12A6, IL20RA, NOSTRIN, KATNAL2, PRKX, TRHDE, SPATA22, PPP1R26, ACSS2

Study: GSE155800
